Organism: Homo sapiens
Source: Harmonizome dataset LINCS L1000 CMAP Signatures of Differentially Expressed Genes for Small Molecules
Set type: small molecule perturbation
Association: gene-small molecule associations by differential expression of gene following small molecule perturbation
Measurement: gene expression by L1000 assay

Increased expression (50):
PDCD4, PRAME, AUTS2, CDK5R1, ARID5B, SYT1, PEG10, INPP4B, TFAP2B, DEPTOR, ESRRG, PLSCR4, PLAGL1, H2BC8, LGR5, 1060P11.3, VSNL1, EMX2, APOE, STAT5B, CADM1, DUSP6, HOXC6, TCIM, PLA2G15,
CCR2, CLU, ECI2, NFE2L3, CST1, CTSB, CCND2, KIF5C, TNFSF10, PCGF2, CHI3L1, NTRK2, H2AC25, SPON1, SPARC, RAC2, HP, NFKB2, EPHB2, FOXO4, GALNT11, H1-2, ERAP2, ADD3, ALB

Decreased expression (61):
AQP3, CAST, EPHA3, S100A8, MLPH, PPBP, CCL5, USP13, TIMP3, MLLT11, TSPAN13, LGALS3BP, PXDN, LST1, CREB1, FABP5, CTSG, DYNLT3, SLC25A46, CD200, S100P, AKR1C2, KLF4, CRIP2, NIBAN1,
SOX11, PIK3C2B, AKR1C1, ECM1, ACAT2, CSTA, NR3C1, CAV1, RPA3, CKLF, AIF1, CD24, SPINK2, SPINT2, P2RX5, CTNND1, CSRP2, PSIP1, HPGD, OLFML2A, ITGAE, KLF10, S100A6, TMSB15A, EFNB2,
FHL1, KAT6B, ID1, IL1RN, HLA-DQA1, HACD1, VEGFA, LYZ, RAD23B, TSPAN7, TNFRSF21

Gene set: BRD-K56343971_vemurafenib_MCF7_3_h_0.04_um
